Gene list: CPC006 CL34 6H-parthenolide-10.0
Species: Homo sapiens
Database: Enrichr library LINCS L1000 Chem Pert
Set type: genes differentially expressed after treatment with a drug or compound
Resource: https://clue.io/

Up-regulated or higher (95):
AASS, ABCA1, ADCY2, ALDOB, AMACR, AMT, AMZ2, ANKRA2, ANKRD12, AP2S1, APEH, APOE, ARHGAP33, ARL2BP, ASMT, ASRGL1, ATP1A1, ATP6V0C, BHLHE40, BNC2, CAPZA2, CARMIL1, CASKIN2, CASP6, CCDC144A,
CCL17, CCR9, CCT8L2, CD81, CDHR1, CDKN2A, CEP85, CEP97, CLDN7, CLN3, CPNE6, CYLD, DHRS9, DTNA, EDEM3, EP300, EPS8, ERG, ERGIC3, ERLIN1, GAS2, GLI2, GOLGA2, HADHA, HAVCR1,
HBB, HEBP1, HLF, HLTF, HNF4A, INTS3, ITGB1BP1, ITGB3, JPT2, KAT7, KLHL21, KNL1, MPP3, MVB12B, MYO1F, NPBWR2, NR0B1, NR0B2, NR2F6, NRG1, OTOF, PATZ1, PHGDH, PKP3, PLEKHH3,
PMP22, PMPCA, PNLIPRP2, POLD4, PPP2R2D, PRY, PTK2B, RBM6, SF1, SH3BP5, SLC35A1, SLC37A4, SOX4, SPACA9, ST3GAL6, SYNGR3, TAFAZZIN, THAP11, TMEM267, TRIM3

Down-regulated or lower (52):
AKR1C1, ANK1, APOBR, APOC4, APRT, ASGR2, ASS1, AUP1, B4GALT1, BFSP1, BRCA2, CBR1, CCR1, CDC5L, CDK9, CHL1, CLUL1, COPS7B, COPS8, COX7C, CPNE6, CPOX, DDX19A, DPP6, FAM222B,
FASTKD2, FEZ2, GABRE, GPR137, GZMH, HK3, HS3ST1, JADE2, LIPA, LOC100508797, LPGAT1, NALF2, NUBP2, OXA1L, PCM1, PIP4K2A, PPP1R17, RAB27A, SESN1, SGF29, SMNDC1, STAT5B, TAT, TNFRSF21, TRPM3,
TXNRD1, YRDC
